CPC012 ASC 24H-t5715534-10.0
Homo sapiens, Enrichr library LINCS L1000 Chem Pert

Set type: genes differentially expressed after treatment with a drug or compound
Resource: https://clue.io/

Up-regulated or higher (41):
ACHE, ADCY9, BTN2A2, C6orf15, CACNA1G, CASP8, CD4, CLCNKB, CNDP2, CRELD2, CTNNAL1, DELEC1, DNAJB2, DYNC1LI2, GABRP, GAPDH, GNL3L, ID4, IGKC, IL16, IMPG1, IREB2, ITGB5, ITIH4, KCNQ2,
KRT4, KRT5, LAMP2, LILRA5, LYST, MAPRE3, NABP1, NRXN2, OGFRL1, PPIA, PRR14, PSRC1, RBPMS, SPATA6, TBC1D1, ULK2

Down-regulated or lower (59):
CDC14B ENPP1 LYN DENR DCPS ADAR CGREF1 ATP9A TMEM230 APOE ST3GAL6 SLC2A6 ZMIZ1 PMP22 LOC644450 CREB1 EPS8 NTRK2 PNLIPRP2 CORO1A ESS2 EDDM3B CCDC81 HLA-DRA ADSS2
CACNB1 FAM163A GOLGB1 RAI14 FDFT1 IGFBP1 LINC00588 ABCF3 RARB NPBWR2 SGCB HERC6 GGA1 EEF1D CHRNG NR2F6 CD47 ANKRD12 BRD4 APOOL PMPCA BFAR BACE2 NALF2 APMAP
ITGB3 MISP ALDH7A1 CASP2 FOS CA12 ADRB3 AGL MTCL1
